BRD-K08799216_pelitinib_HS578T_3_h_0.04_um
Homo sapiens, Harmonizome dataset LINCS L1000 CMAP Signatures of Differentially Expressed Genes for Small Molecules

Set type: small molecule perturbation
Association: gene-small molecule associations by differential expression of gene following small molecule perturbation
Measurement: gene expression by L1000 assay

Increased expression (27):
- 1060P11.3
- ADIRF (adipogenesis regulatory factor)
- ASCL1 (achaete-scute family bHLH transcription factor 1)
- BBOX1 (gamma-butyrobetaine hydroxylase 1)
- CAPG (capping actin protein, gelsolin like)
- CD9 (CD9 molecule)
- CYB561 (cytochrome b561)
- DDIT4 (DNA damage inducible transcript 4)
- EAPP (E2F associated phosphoprotein)
- ECI2 (enoyl-CoA delta isomerase 2)
- FOXC1 (forkhead box C1)
- GPM6B (glycoprotein M6B)
- GSTA1 (glutathione S-transferase alpha 1)
- GTPBP1 (GTP binding protein 1)
- IMPA2 (inositol monophosphatase 2)
- JAM3 (junctional adhesion molecule 3)
- KLF9 (KLF transcription factor 9)
- MME (membrane metalloendopeptidase)
- MT1M (metallothionein 1M)
- MYO6 (myosin VI)
- RAB11FIP1 (RAB11 family interacting protein 1)
- SC5D (sterol-C5-desaturase)
- SCNN1A (sodium channel epithelial 1 subunit alpha)
- SIRT3 (sirtuin 3)
- TNFSF10 (TNF superfamily member 10)
- VAMP8 (vesicle associated membrane protein 8)
- YBX3 (Y-box binding protein 3)

Decreased expression (38):
C5AR1, NBN, PLXNC1, GNG11, SAMD4A, CXCL8, BCL2A1, GRB7, AMIGO2, PLPP2, CSTA, RASGRP1, ACKR3, HSPA1A, AVL9, DHX9, PRKCH, STC1, GREM1, MARCKS, CD36, JUN, BMI1, PIK3R1, HIPK1,
XIST, RPS11, SNAP25, SLC16A3, CXCL1, RBP1, CXADR, ARHGAP29, BCHE, HLA-DQB1, LSM5, SFRP1, PTDSS1
